Organism: Homo sapiens
Source: Enrichr library LINCS L1000 Chem Pert
Set type: genes differentially expressed after treatment with a drug or compound
Resource: https://clue.io/

Up-regulated or higher (109):
ABI2, AFF1, AGPAT1, AKR1C3, ALMS1, ANK1, AP1M2, APMAP, ARID4B, ARPC2, ARSD, ASAP2, ATF1, ATXN2L, BIRC3, BNIP3, BTD, BTF3P11, CALU, CASP1, CAV2, CCDC30, CCHCR1, CDC14B, CDC27,
CILP, CMAS, CTNNA1, CYP2E1, CYP2W1, DCSTAMP, DLEC1, DNAI2, DPT, DPYD, DTX2, ENPP1, FGA, FRMPD4, GNA15, GUCY1B1, HEBP1, HLA-DRA, HNRNPH3, HNRNPL, HTR3A, HUNK, HUS1, ID3, ID4,
IDH2, IDS, IFT122, IFT74, IL16, IL22RA1, ITGA4, ITGA8, ITSN1, KCNK5, KCNQ1, KDM4A, KLHL26, KLK13, KRT31, LCN2, LHCGR, LHX1, LRP3, MLN, MYCBP2, NFE2L1, NFKBIB, NOX4, NPAS2,
NPEPL1, NPRL3, NR3C1, NR4A2, NR4A3, OGDH, OGT, ONECUT2, OPA1, PDGFRL, PDIA5, PID1, PIGF, PKLR, PPP1R14B, PRDM5, PRKD3, PRPF18, PSG3, PTMA, RAB3GAP1, REEP4, RPA1, RREB1, SHTN1,
SLC27A3, SLC35A3, SMC3, SOX11, SPIDR, SYNRG, TADA3, TAPBPL, TCFL5

Down-regulated or lower (51):
- MTMR7 (myotubularin related protein 7)
- ANKRD36BP2 (ankyrin repeat domain 36B pseudogene 2)
- CHL1 (cell adhesion molecule L1 like)
- TNFRSF4 (TNF receptor superfamily member 4)
- AOAH (acyloxyacyl hydrolase)
- NCR3 (natural cytotoxicity triggering receptor 3)
- DYNC1LI1 (dynein cytoplasmic 1 light intermediate chain 1)
- CD8B (CD8 subunit beta)
- EEF1D (eukaryotic translation elongation factor 1 delta)
- FMO2 (flavin containing dimethylaniline monoxygenase 2)
- CD6 (CD6 molecule)
- CRYGA (crystallin gamma A)
- CALM1 (calmodulin 1)
- CRYGC (crystallin gamma C)
- ZNF783 (zinc finger protein 783)
- MAP2K2 (mitogen-activated protein kinase kinase 2)
- PTPRF (protein tyrosine phosphatase receptor type F)
- BLOC1S1 (biogenesis of lysosomal organelles complex 1 subunit 1)
- ACTB (actin beta)
- GHRHR (growth hormone releasing hormone receptor)
- BABAM2 (BRISC and BRCA1 A complex member 2)
- SPEN (spen family transcriptional repressor)
- CGREF1 (cell growth regulator with EF-hand domain 1)
- HDGFL3 (HDGF like 3)
- ATF4 (activating transcription factor 4)
- EIF1AX (eukaryotic translation initiation factor 1A X-linked)
- H4C4 (H4 clustered histone 4)
- HFE (homeostatic iron regulator)
- CLEC16A (C-type lectin domain containing 16A)
- TSPOAP1 (TSPO associated protein 1)
- PAN2 (poly(A) specific ribonuclease subunit PAN2)
- NCK2 (NCK adaptor protein 2)
- BTNL3 (butyrophilin like 3)
- ASIC2 (acid sensing ion channel subunit 2)
- NR1I2 (nuclear receptor subfamily 1 group I member 2)
- HOOK2 (hook microtubule tethering protein 2)
- ANGPT2 (angiopoietin 2)
- CRYZ (crystallin zeta)
- FGF6 (fibroblast growth factor 6)
- NUP93 (nucleoporin 93)
- ZNHIT6 (zinc finger HIT-type containing 6)
- HESX1 (HESX homeobox 1)
- P4HTM (prolyl 4-hydroxylase, transmembrane)
- NFIB (nuclear factor I B)
- BEND5 (BEN domain containing 5)
- ZNHIT2 (zinc finger HIT-type containing 2)
- DYNLL1 (dynein light chain LC8-type 1)
- NET1 (neuroepithelial cell transforming 1)
- MAN2B1 (mannosidase alpha class 2B member 1)
- E2F4 (E2F transcription factor 4)
- ZNF79 (zinc finger protein 79)

Gene list: CPC011 A549 6H-olmesartan medoxomil-10.0
